Organism: Homo sapiens
Source: Enrichr library Gene Perturbations from GEO
Set type: genes differentially expressed after knockdown, knockout, mutation or overexpression of the named gene
Resource: http://www.ncbi.nlm.nih.gov/geo/

Up-regulated or higher (345):
ABCA6, CYP24A1, C6orf58, OAS1, MTSS1, PLPP3, IFNGR1, BNC1, BARX2, ST8SIA1, IKBKE, PFN2, STEAP4, TP53TG1, CA2, BMP7, NPW, AQP3, GPX2, GLUL, EDN2, C3, KRT6A, S100A7A, NOSIP,
APCDD1, RSPO3, CPE, IDO1, CXCL2, PCDH7, TNFAIP6, LOC100132593, CFAP144, GPC4, EPDR1, CYP39A1, GABARAPL3, SELENOP, LAIR1, SDHC, GIMAP2, CAMP, MARK1, TNIK, ABCA12, KLRC3, PGCKA1, MMP13, CD14,
ISG15, H4C13, CDH19, FZD8, GAREM1, SLC25A21, ISG20, SHOX2, MT1H, MT1G, SLC28A3, AKR1A1, RAB17, CHODL, ZFYVE9, RGL1, CCL20, SIPA1L2, RPL13A, CARD17P, EPB41L2, PIK3R3, GPER1, PKP1, MPDZ,
TMED9, CP, JAG2, H4C2, IL36G, ASB2, NMB, ALDH1A1, C1R, CHI3L1, H1-1, TPRG1, EYA2, NBEA, RGCC, EGLN3, NPL, HOXB2, DDC, EFS, CNKSR3, PSMB9, SLC7A5, CXCL10, S1PR5,
GLRB, NDRG1, EGF, EEF2, SERPINB4, IFI6, AKR1C3, ATP1A4, CCDC80, CHI3L2, RELB, ISYNA1, KYNU, MT1B, SERPINA3, RTP4, ALDH3A1, EMBP1, DSC3, VNN3P, HS6ST2, STAC, AGAP1, RARRES2, FAR2,
ILKAP, CCKBR, PON2, GSTP1, SGPP2, TSPAN9, IFI30, KRT6C, EMB, SLIT2, C1orf21, AMOT, LY96, FLI1, RNF128, SYK, VSNL1, NGFR, IGFBP3, CLEC2B, BPIFB1, GALNT14, ZC3H12A, SOX4, ABCA10,
KRT33A, WNT4, MME, GUCY1B1, GABRP, IFI16, IL15, CFAP144P1, RRAGD, FAM229B, PRMT1, ZBTB32, FNDC1, KLRC2, TRIM55, GBP4, FZD7, STEAP1, DUOXA1, LINC00623, PON3, VNN2, CXCL8, CCL26, REX1BD,
SLC6A14, PARP8, CXCL1, S100A2, CASP1, BST2, TLR2, FAAH2, ETV1, HNRNPA0, CLEC7A, PHEX, ATF5, OAS2, MX1, IRAK3, MT1A, RERG, SEC14L2, COXFA4L3, BIRC7, NLRP7, IGFBP7, MLF1, ABCA11P,
RPL39L, IL22RA2, RNF144B, PROM1, BPGM, RHCG, KCTD12, LGI2, LAMP3, C5orf46, PTGS1, ALCAM, FBXO32, MLLT11, S100A8, TMX4, INPP1, GADD45G, CAPN13, CKAP4, GABARAPL1, CYP4Z1, HIRA, MIR99AHG, CXCL3,
GNB4, DSG3, MT1L, FOXP1, ISOC2, C1orf115, LYLDT1, SLITRK6, PPP1R9A, CXCL5, UGT1A6, HSD17B2, ST6GAL1, OLR1, S100A7, SLC12A2, LOC645166, AZGP1, MT1X, NIBAN1, FLRT3, IL7, BATF3, C1S, PTCHD1,
SP110, GCHFR, CLGN, AKR1C1, ZG16B, H4C3, ITPR1, ZNF667-AS1, LTB, VLDLR, IFI44L, SATB1, TFPI2, KRT23, PELI2, STOM, CALHM6, DTYMK, GBP2, CROT, DEFB4A, GLYATL2, ELF2, LRRC55, SLC15A3,
DLL1, CTNND2, FABP6, LINC00944, CFB, GLDC, SERPINB3, CCL5, GBP1, MYB, PLSCR4, PIGR, H4C4, SFT2D2, SELENOW, IRX5, BDKRB1, RNF43, CSRP2, SPART, RGS16, RAB38, HOMER3, GUCY1A1, SAT1,
SGK1, TNFSF14, TNFSF10, CYP7B1, CSTA, CCL2, HSPB8, SV2B, ATP1A1, SAA4, TCIM, COLCA1, BIRC3, MAB21L4, NMNAT3, SUSD4, LTF, VNN1, CXCL6, MT2A, PRRX2, ZNF598, HMGN3, AKAP7, CRYAB,
HIVEP2, MMP7, IFI27, BBOX1, ACKR3, CES1, ATP1A3, CTSC, DEPTOR, KCNS3, IGKV2-24, CRYBA2, SERTAD1, OLFM4, PAG1, PCDH8, MSMB, CBLC, PLXDC2, TPM2

Down-regulated or lower (255):
ABCA4, ABCA5, ABCC3, ABCG2, ADAMTS12, ADAMTS9, ADTRP, AKR1B1, ALDH6A1, ALKAL2, ALOX5, AMIGO2, AMZ1, ANXA1, ANXA10, ANXA3, ANXA9, AOX1, AP1AR, AREG, ARHGAP29, AXL, BASP1, BCAR3, BEND7,
BEX3, BHLHE41, BMP4, BRCA2, BSN, BTBD16, CACNG6, CALB2, CALHM3, CAMK2N1, CATSPER1, CDH13, CDH16, CENPE, CLMP, CMTM7, CMYA5, COL12A1, COL13A1, COL4A2, COL6A1, COL6A2, CPAMD8, CPZ, CSF1R,
CTH, CYP26A1, CYP4F3, CYRIA, DARS2, DAW1, DAZL, DBI, DCBLD2, DDAH1, DEK, DEMA1, DHCR7, DHDH, DISP2, DKFZP586B0319, DLGAP5, DMBT1, DNAH2, DPYSL2, DPYSL5, EEF1A2, ELFN2, ELOVL6, ERBIN,
ETAA1, FADS1, FAM78A, FAP, FBXL16, FDFT1, FGFBP1, FNDC11, FRMD3, FSTL1, FUT8, FYN, GALNT12, GAS6, GATM, GJA5, GOLGA4, GPAT3, GRHL3, GSG1, GSTT2, HACD1, HES5, HMGCS1, HMMR,
HORMAD1, HSD3B1, HTRA1, ICE1, ID1, ID2, IL17RD, IL1B, IL1R2, IL20RB, INA, IRX2, ITGBL1, JPH3, KANK4, KCNB1, KCNIP3, KCNQ1OT1, KIF20B, KISS1, KRT34, KRT86, KRTCAP3, KTN1, LASP1,
LEMD1, LINC00518, LINC00525, LINC00659, LINC00707, LINC01127, LIPA, LIPG, LOC100128164, LOC100505940, LOC100506098, LOC284344, LOC729680, LOXL1, LOXL2, LPL, LRRC75A, LYST, MAL, MAL2, MARCHF4, MARVELD1, MCF2L-AS1, MGARP, MGAT3,
MGLL, MILR1, MIR100HG, MLH1, MMP19, MOB1B, MUC4, MYEF2, MYH15, NEURL1, NHS, NMNAT2, NMT2, NMU, NOG, NOL4L, OCLN, OGDHL, OXTR, P2RX6P, PAQR5, PCSK9, PDE1C, PDZK1, PECAM1,
PEG10, PGM5-AS1, PHLDB2, PLAAT3, PLAC8, PLCL2, PLCXD3, PLIN4, PNMA1, PNN, PODXL, PPARG, PPP1R26, PRTFDC1, PSCA, PSG3, PSG6, PTGR2, RAB15, RAMP1, RASA1, RFLNB, RGL3, RGN, RHOF,
RLN1, RLN2, RNF182, RPH3AL, S100A6, S100P, SALL2, SAMD4A, SAPCD1, SCD, SCG2, SEPTIN10, SH3RF3, SLC16A5, SLC20A1, SLC39A10, SLC45A3, SMC3, SMC4, SORBS3, SPATA42, SPOCK1, SPRR3, SPRY2, SQLE,
SRBD1, SSPN, ST3GAL5, STMN3, STRIP2, STYXL2, SULF2, SUN3, SUSD2, SYT14, SYTL4, TCEAL4, TESMIN, TFF2, TGFBR3, TGM2, TINCR, TM4SF19, TMEM139, TMEM154, TMEM45B, TNNC1, TNNI3, TOX2, TRIM66,
TSPAN2, TYMS, VIPR1, WWC2, ZFP42

Gene set: BRCA1 stable BRCA1 transfection of BRCA1-null cells human GSE30821 sample 1137
Study: GSE30821
